Organism: Homo sapiens
Source: Harmonizome dataset LINCS L1000 CMAP Chemical Perturbation Consensus Signatures
Set type: small molecule perturbation
Association: gene-small molecule associations by differential expression of gene following small molecule perturbation
Measurement: gene expression by L1000 assay

Increased expression (208):
VAV3 SLC13A3 CADPS2 GSPT2 MSRA RPL17 PLEK RAB11FIP2 PHKB ODAD2 SMC2 DENND2D SATB1 RAD54B RPS24 PLS1 TAS2R1 UMOD BCL2L14 BTN2A2 MYO9A PPM1A STIMATE PTPRO CLPX
NPHS2 DPP6 FMO1 ABHD18 NDUFA1 ALDH9A1 PHIP RPS15 ZZZ3 PATJ SNRPA1 RHOT1 DCPH1 SRSF11 ARHGEF6 MEIS2 IFFO1 RPL30 FBXO9 SUZ12 CEP350 USO1 LRRC37A3 PRDM10 ANKRD46
DPEP1 ATG14 SQOR NPEPL1 MYO5C USP33 LARS1 SLAMF8 MLLT3 TRIM52 IKZF2 KLHL9 SMG8 CRYGB USP29 TAAR2 FASLG PPP1R9A KRIT1 CLINT1 FANCI BUB1B PIAS1 RPLP1 GAL3ST4
POLQ CDC23 PCCB AK4 ZKSCAN3 RPL39 DENND4C ORC1 TCIM SLC2A5 FAM20B CHST4 RPL27 AQP2 NTNG1 GPSM2 DDO LEPROT FGD6 LDAH MTCL2 DMXL2 BRD8 MORF4L1 AUTS2
RAB9A TPMT GPR157 CEBPD PRC1 SLC22A13 NOL11 TDRD12 ACADM ZFR CLDN1 DBT SLC16A4 FBXO34 ZBTB14 EHHADH LIMK2 PADI2 VPS33B RAD21 PCDHGB5 PRRG4 CLIC2 PTK2B RIN2
CTSS WASF3 SLC12A1 RFC4 RYR2 THOC2 GGH GRAMD1C KIF13A INPP5B TMCC2 EPS15 NCAPG2 TLN2 PARP8 RRM2 CEP135 ANKRD6 S100PBP MTR ADGRL2 ZNF273 IFIH1 FLCN EHD3
SMC4 CHTOP ENGASE TNS1 TOGARAM1 TUT4 POLR2B MAPK10 CEP15 PSMA3 GPRIN2 CPM HSPA2 HDC SLC25A36 RPS14 STIL ALOX5AP CKAP2 IGSF9B DENND3 PAPOLA SRPK1 AMT SEC61G
TPT1 DHFR NEIL1 PLD1 FNBP1 SLC22A6 PLAGL1 KIF18B RPL23A RPS13 CLDN10 TRIM38 CXCL10 CENPC RAB15 DDX46 PRR5L MTMR9 PAXBP1 EBLN2 BTBD8 CSDE1 AURKA RGS13 PLCL2
GLYAT STX16 NUP153 CYP27B1 PAIP2B ANGEL1 TLR1 OVGP1

Decreased expression (319):
SERTAD3, TRMT1, PAGE1, HOXC13, CCDC92, PVR, HRC, C4BPB, MAPRE3, SYNPO2L, DNASE1L1, OR1A1, TMEM127, PPP6R2, MAD1L1, SH3TC1, NPM3, ATP2A1, PDGFA, ENG, PRDM16, TNNI1, PPP4C, LCN1, INO80B,
DLX6, MARK2, ASB6, TNP1, ATF6B, ZDHHC24, TOLLIP, HTRA2, PPP1R37, UBE2M, NSMF, ARPC4, EFNB3, MYL11, TOM1, RAC3, DDIT4, COLGALT1, GPR68, TNFRSF4, LFNG, RNF25, AMDHD2, STK16, NFKBIE,
MXD4, LMX1B, WNT3, IL17RC, MYH2, SPOUT1, GMPPA, NKX3-1, YIF1A, PRR4, GBX2, MCL1, TRAF4, KLHL41, CREB3, PLXNA2, GHRH, KCNG1, DPM2, GLP2R, HDAC4, ZBTB32, SHMT2, CTNS, SCNN1D,
POU3F3, KRT75, IL4, CDA, ZNF79, BRMS1, PLEKHA6, SPHK1, GPR35, SH3BGRL3, H2AC13, COPS8, PRPF31, MB, TBX2, DHX34, ZNRD2, TRDN, TBX1, UTS2, RARA, DOCK5, ATXN2L, CDK9, TNNT3,
CDKN2B, PRMT1, ZPR1, CACNA1S, MYF6, ZNF132, ELMO3, EMP1, CRIP2, IL3, MTA2, CSRP3, LLGL1, TTLL1, NR0B2, SERPINB5, PGAP6, VPS37B, PYGM, PRKN, APOC3, GSN, ITPK1, ULK4, TPM3,
TLE3, FGF8, SOX9, KAT8, STMN3, MSX1, ST6GALNAC4, MYH7, TMEM8B, PEX5, MUC5B, GPR37L1, TEF, SCCPDH, KAZALD1, GFRA2, PJA1, RRAS, SLC9D1, MBL1P, CCDC70, ZNF428, CHRND, PODXL2, PARVB,
ENDOG, GPC3, ANGPT2, GNGT1, ST8SIA2, DUSP2, EPAS1, TCP11L1, ID3, TLR6, DNAJC17, SLC16A6, PCDHGB4, PRDM8, PIGO, ULBP1, NUDT3, MYL2, CHRNE, NFATC1, PLK3, AKR1C2, EYA4, ZNF593, SBF1,
SH3GLB2, POLR3D, SDC4, RFXANK, CUEDC2, MYH6, FNDC11, SNN, NRAP, OR10C1, RNF126P1, WDR1, GRIN2D, PSORS1C1, SPANXD, FGF21, IRX4, ABHD2, TAOK2, ZNF324B, TNNI2, TYMP, FBXO40, TNNC2, PEA15,
TMC7, SLC25A15, LRRC20, WDR46, CD226, DCPS, ANGPTL8, NAB2, IL2, H2AC6, YIPF3, NTN1, CBX2, PLOD1, DISC1, CD151, RRP7A, IL24, EPHB6, ID1, ZFPL1, CLIC3, GTF2H4, SLC20A1, APOA1,
LYPD3, CBS, CNPY3, ZNF787, SLPI, HR, GAS2, DMBT1, GZMM, MDFI, OR1A2, EIF4A1, ARF5, LILRP2, AFF3, FGF17, SCN5A, OTUD7B, NFKBIA, COL13A1, EFNA2, SLC6A9, STK25, RPL3L, CPS1,
GOT1, HNRNPUL2, UBE2S, CYTH2, ESM1, PTGES, TSSC4, AGPAT2, NFE2L1, PTK7, TSEN34, ADRB1, VWF, POPDC3, COL6A2, GALR2, MPDU1, FZD9, SOAT2, SNED1, GABRA3, GLRA2, TPRA1, WDR70, WNT11,
CFAP410, UBIAD1, HOXD12, SOX18, LMF2, PLEKHO1, KRT84, TIMP1, APOA2, TLX3, PLEKHH3, TNNT1, NOS3, CDX4, TFAP2B, BCAS4, NAA10, IRGC, FXYD7, LEF1, MRPL12, DKK1, KRT16, ELOA2, NEUROG2,
MLST8, MRPS18A, STX10, MGMT, PSD4, AZGP1, NPAS1, IL17A, ETFB, ATP1A2, NKX3-2, DNPEP, HRAS, MRPL24, ZNF232, USP20, NADK, AP4M1, ZNF343

Gene list: BRD-K45947503
